# BRD-K92571446_WZ-3105_HA1E_24_h_0.37_um

Organism: Homo sapiens
Source: Harmonizome dataset LINCS L1000 CMAP Signatures of Differentially Expressed Genes for Small Molecules
Set type: small molecule perturbation
Association: gene-small molecule associations by differential expression of gene following small molecule perturbation
Measurement: gene expression by L1000 assay

Increased expression (153):
1060P11.3, A2M, ACKR3, ADA, ADGRE5, ADIRF, AHSP, ALDH5A1, ANGPTL2, ANXA1, AQP1, ARL4C, ASPN, ATF3, BIK, BSG, CA1, CA2, CAMK2N1, CAST, CAV1, CCL2, CD36, CD52, CD9,
CD99, CDH1, CEBPD, CHI3L1, CHN1, CLEC3B, CLIC5, CLU, COL3A1, COLEC12, COX7A1, CPT1A, CRABP2, CSTA, CTSK, CXADR, DEPP1, DKK3, DUSP6, EFNB2, EGR1, EIF5A, ELANE, EMP1, ENPP2,
EPAS1, EPCAM, EPHX1, F3, FBP1, FLT1, FOS, GADD45B, GLUD1, GLUL, GPNMB, H1-2, H2AC6, H2BC12, H2BC12L, H2BC21, H2BC5, H2BC7, HOXB2, ID3, IDS, IER3, IGFBP2, IGFBP5, IL1R1,
IRF6, JAG1, KLF10, KRT19, KRT5, KRT6A, LAMP3, LAPTM5, LDB2, LGALS3, LRRC15, LST1, LTB, LYPD3, LYZ, MAFF, MAN1A1, MEF2C, METRN, MME, MMP9, MT1E, MT1F, MT1G, MT1H,
MT1M, MT1X, NDRG1, NPDC1, NPIPB3, NT5E, PCDH17, PDE2A, PDGFRA, PECAM1, PERP, PHLDA1, PRKAR2B, PTN, PTPRC, RGCC, RGS5, RNASE1, S100A2, S100A8, S100A9, SAT1, SCGB2A1, SCNN1A, SDC4,
SELENBP1, SELENOP, SERPINF1, SERPINI1, SFN, SFTPC, SH3YL1, SLC6A8, SPARCL1, SPON1, SPRY4, STEAP1, SULF1, SYBU, TACC1, THY1, TMBIM1, TMEM47, TPM4, TRIB2, TXNIP, VEGFA, XIST, ZFP36L2, ZNF264,
ZNF331, ZNF544, ZNF91

Decreased expression (45):
ABAT, AKR1B1, AKR1B10, ALDH1A1, ASCC3, ATP5MC2, BASP1, CCNA2, CENPA, CHEK2, CLGN, CLTA, COA3, CSE1L, CYP1B1, DKK1, GALE, GRB10, GRWD1, HMGCS1, HOXC6, IGF2BP3, IGFBP4, INSIG1, KCNJ16,
KIF20A, KPNB1, LAPTM4B, LSM6, MARCKS, MATN2, PFKP, PROM1, RBPMS, RFX5, RPA3, SFRP1, SNX11, SPDL1, TCN1, TFPI2, TIMM9, TSPAN8, WDR6, XBP1
